Organism: Homo sapiens
Source: Enrichr library LINCS L1000 Chem Pert
Set type: genes differentially expressed after treatment with a drug or compound
Resource: https://clue.io/

Up-regulated or higher (57):
- PSD4 (pleckstrin and Sec7 domain containing 4)
- EIF4B (eukaryotic translation initiation factor 4B)
- PPP1R7 (protein phosphatase 1 regulatory subunit 7)
- PRSS23 (serine protease 23)
- PCK2 (phosphoenolpyruvate carboxykinase 2, mitochondrial)
- ARID3B (AT-rich interaction domain 3B)
- PKP3 (plakophilin 3)
- DNTTIP2 (deoxynucleotidyltransferase terminal interacting protein 2)
- ITGA2B (integrin subunit alpha 2b)
- ATP5PO (ATP synthase peripheral stalk subunit OSCP)
- DENR (density regulated re-initiation and release factor)
- INVS (inversin)
- MAP7D3 (MAP7 domain containing 3)
- NHLRC2 (NHL repeat containing 2)
- CCDC30 (coiled-coil domain containing 30)
- ANXA11 (annexin A11)
- DLEC1 (DLEC1 cilia and flagella associated protein)
- OPLAH (5-oxoprolinase, ATP-hydrolysing)
- RNF34 (ring finger protein 34)
- TM4SF1 (transmembrane 4 L six family member 1)
- AOX1 (aldehyde oxidase 1)
- CD7 (CD7 molecule)
- AAK1 (AP2 associated kinase 1)
- GP2 (glycoprotein 2)
- ARPP19 (cAMP regulated phosphoprotein 19)
- HS2ST1 (heparan sulfate 2-O-sulfotransferase 1)
- CTBP2 (C-terminal binding protein 2)
- CALU (calumenin)
- NAV2 (neuron navigator 2)
- CUL4B (cullin 4B)
- IFNA2 (interferon alpha 2)
- NPDC1 (neural proliferation, differentiation and control 1)
- ZNF821 (zinc finger protein 821)
- PLEKHH3 (pleckstrin homology, MyTH4 and FERM domain containing H3)
- NPM1 (nucleophosmin 1)
- DTX2 (deltex E3 ubiquitin ligase 2)
- GORASP2 (golgi reassembly stacking protein 2)
- CDC14A (cell division cycle 14A)
- NUP210 (nucleoporin 210)
- ALDH7A1 (aldehyde dehydrogenase 7 family member A1)
- LOC100508797
- CAPRIN1 (cell cycle associated protein 1)
- ARSD (arylsulfatase D)
- PRLH (prolactin releasing hormone)
- ATN1 (atrophin 1)
- OLFML2B (olfactomedin like 2B)
- BHMT2 (betaine--homocysteine S-methyltransferase 2)
- CCNC (cyclin C)
- ATP6V0E1 (ATPase H+ transporting V0 subunit e1)
- GABBR2 (gamma-aminobutyric acid type B receptor subunit 2)
- XPO7 (exportin 7)
- PRDM2 (PR/SET domain 2)
- SGF29 (SAGA complex associated factor 29)
- EDEM1 (ER degradation enhancing alpha-mannosidase like protein 1)
- INPP4A (inositol polyphosphate-4-phosphatase type I A)
- CCDC91 (coiled-coil domain containing 91)
- NRG1 (neuregulin 1)

Down-regulated or lower (41):
- ACSL5 (acyl-CoA synthetase long chain family member 5)
- ADCY2 (adenylate cyclase 2)
- AHCYL2 (adenosylhomocysteinase like 2)
- AK2 (adenylate kinase 2)
- AKR1C1 (aldo-keto reductase family 1 member C1)
- ARHGAP19 (Rho GTPase activating protein 19)
- ARHGAP33 (Rho GTPase activating protein 33)
- ASF1B (anti-silencing function 1B histone chaperone)
- ATP6V0A1 (ATPase H+ transporting V0 subunit a1)
- ATXN10 (ataxin 10)
- ATXN2L (ataxin 2 like)
- BTD (biotinidase)
- CEBPD (CCAAT enhancer binding protein delta)
- CEP135 (centrosomal protein 135)
- CIB2 (calcium and integrin binding family member 2)
- CILP (cartilage intermediate layer protein)
- CTNNAL1 (catenin alpha like 1)
- CTRB2 (chymotrypsinogen B2)
- EBLN2 (endogenous Bornavirus like nucleoprotein 2)
- EHBP1 (EH domain binding protein 1)
- FAM135A (family with sequence similarity 135 member A)
- GYS1 (glycogen synthase 1)
- HADHA (hydroxyacyl-CoA dehydrogenase trifunctional multienzyme complex subunit alpha)
- HNRNPH2 (heterogeneous nuclear ribonucleoprotein H2)
- KAZN (kazrin, periplakin interacting protein)
- KIRREL1 (kirre like nephrin family adhesion molecule 1)
- KLK13 (kallikrein related peptidase 13)
- LYRM1 (LYR motif containing 1)
- MMP1 (matrix metallopeptidase 1)
- MYO1F (myosin IF)
- PIK3R3 (phosphoinositide-3-kinase regulatory subunit 3)
- PPP2R5D (protein phosphatase 2 regulatory subunit B'delta)
- PRL (prolactin)
- REEP4 (receptor accessory protein 4)
- RRP1B (ribosomal RNA processing 1B)
- SPATA6 (spermatogenesis associated 6)
- SPATA7 (spermatogenesis associated 7)
- TBPL1 (TATA-box binding protein like 1)
- TLE6 (TLE family member 6, subcortical maternal complex member)
- TMEM94 (transmembrane protein 94)
- TNFAIP8 (TNF alpha induced protein 8)

Gene list: CPC018 MCF7 6H-BRD-A20589515-10.0
